# GSE226249 5 V 7 PIRFENIDONE HUMAN

Organism: Homo sapiens
Source: Enrichr library RummaGEO DrugPerturbations 2025
Set type: genes differentially expressed after treatment with a drug or compound
Resource: https://rummageo.com/

Up-regulated or higher (1633):
CPT1C, ALDH2, KYNU, MEIS1, MGAT5, CABLES1, HSD17B2, AZGP1, KIT, SPOCK3, GPC4, ARID5B, ASS1, PM20D1, IFT70A, PITX2, TRMT9B, ACO1, RMDN1, TSHZ2, CUL4B, VWA5A, MILR1, RPL12, MOCOS,
LMAN1, TRPT1, APBB1IP, FKBP11, TNFRSF10B, C14orf132, LDHA, TBC1D23, SPRYD4, RBM24, PDGFRB, KCNE4, UFSP2, F11R, RAB13, TMEM179B, THBS2, CADPS2, LRRN3, OR5AU1, FAM13C, IL1R2, NRXN2, KCNK15, PLXND1,
ITGBL1, AP3B2, ARHGAP9, TOMM20, HLA-DPA1, DRAM1, JRKL, LPAR1, DHX36, CNPY2, NDUFC2, DEPP1, SEPTIN11, ICAM1, SMIM12, TRIM5, GPNMB, GPR37, ZNF532, FBLN5, PCDH10, ADGRG6, TRAF5, NYNRIN, FLRT3,
C1orf115, AMACR, PLPP1, SYNGR1, ZNF629, HILPDA, NCR3LG1, CCDC169, PPP1R21, TWSG1, WSCD1, PNKD, SNAI1, HNRNPH3, LAMA4, YIPF3, TCEAL8, XPNPEP3, ZMAT4, NSDHL, SOS1, AMZ2, COL5A3, LAMP2, STXBP2,
TRIQK, MKRN3, PDZK1, PRKG1, FAM167A, ATP6AP2, PDCD6, NPC1, PEBP1, MKRN1, TMEM200B, CRIM1, ACTA2, BAG6, GPAM, SCNN1G, DNASE1L1, GOLGA2, DUSP10, KAT14, RBM3, ZFY, ITGA5, NACA, MTMR4,
PGRMC1, COL16A1, SPACA9, AMER1, NME6, CEP57, TMEM9, CANX, RAET1E, SMARCA1, BCL11B, CCND2, PDE4D, MEX3A, ZNF883, EYA1, SV2A, GFPT1, ZNF302, EFS, ZBTB26, GYPE, ACTMAP, ANXA6, GANAB,
TRAM1, CUTA, RPS14, HOXA4, CRYAB, SFTPA2, HMGCL, ENTPD5, ANTXR1, FMO3, ATP2C1, PPT2, OSMR, SLC26A11, TFPI, HERC4, ADAM33, IKZF4, HEXA, SHISA3, MFAP2, INKA2, ATP6V0E1, FNDC3B, RUNX3,
GNG8, P4HA3, BZW2, CNTN3, TNS2, PPFIBP2, NCOA2, BMP2, ATP6V1B2, PJA2, BCKDK, FKBP14, HNRNPC, PLA2G5, CCDC9B, CDPF1, MXRA8, CCDC51, MFGE8, CFB, PTGIS, SCG2, SAT2, OLFML3, C1RL,
TNFSF10, ZNF160, TPM2, TOX, PRR5L, HID1, SMARCD3, TMEM205, MXRA5, MGST1, CACNG7, HNRNPH2, PSTPIP2, SEMA3A, SOX4, BBS10, TGFB2, ADAMTS5, MPPE1, FZD6, TTC39C, BDNF, NLN, TET1, ID3,
SLC8A1, PDIA5, MUSK, HELB, AJUBA, TIMM8B, AOX1, UBE2Q1, FRK, FIS1, PDPR, UGP2, TLCD5, LIMK2, FBXO36, AK4, CYB5A, RARRES1, UQCRB, PTPRS, TMEM45A, CASP8, DSTN, NPTX1, PROS1,
SLC35B3, H1-2, PKIG, EVA1C, C1QTNF6, RBMS1, DIO2, CCDC152, TFB1M, DNMT3A, KDELR1, CALR, SVEP1, APOBEC3B, MIA, IFITM1, RCN1, FSTL1, CYGB, STATH, GHITM, RARB, IFI44L, IFT81, PLPPR4,
CALB2, ZBED3, C1GALT1C1, CDIP1, HACD1, KLHL5, TNIK, RHOBTB3, ING4, LIMA1, MED18, BMP4, PPIF, DDOST, COPZ1, RNF207, SOCS2, CTSO, PRAF2, ACKR4, REXO2, ADH5, STT3A, ADM, SERPINF1,
PRPS2, TEAD2, RSL24D1, PHF23, NTS, NPC2, TNFRSF10D, PLA2R1, CCNH, DTX3, PTPRQ, RASL11B, SCN2B, PCBP4, PGAM4, CDK15, EPRS1, GABARAP, FKBP7, AP1G2, COPG1, ACAA2, OLFML1, GALC, SHISA4,
HLA-C, EPHX1, TM4SF1, CHN1, PDK4, CCDC80, TANC1, FST, RPL34, EEF1G, H2BC11, ZP3, LXN, SH2D4A, DAW1, BBOF1, TMSB4X, VPS35L, ARRDC3, EPHA4, CASP7, SEC23A, FOXF1, SERPINE2, ZNF528,
PTPRN, THUMPD3, CSRP2, HSPB2, CRTAP, BDH2, PER1, PTPRK, ADAMTS1, ZNF132, CREB3L1, CYB5R2, PIEZO2, DAZAP2, RPL19, LAYN, TMEM106A, TMEM98, COX7A1, ATPSCKMT, TMPRSS11D, ITGAV, BEX3, ORMDL2, PLEKHG2,
CAMK2N1, COPZ2, PCIF1, FAM43A, SCN2A, LRRC42, NNMT, PKP2, ARHGEF25, SLITRK4, NEO1, IL7, C6orf89, SLC18B1, STAT1, BRIX1, ELL2, SLC2A12, MTHFD1L, MAGED4, PDE10A, ZNF605, TRPC4AP, RTL8B, ZNF154,
RASSF2, LCLAT1, PCYOX1L, HDAC2, SMOX, OR1Q1, IL1A, STOX2, AOPEP, ZNF395, TLE4, EPHA5, ST6GALNAC5, NKX3-2, DNAJC15, TNS3, ATP5MC3, RBBP4, FLOT1, INPP5K, COX15, LAMA2, SOX13, JKAMP, H2BC21,
PDZRN3, PPP1R3C, SOCS5, UCP2, FRMPD4, CLIP3, DNAI4, SPARC, FADS2, NCAPG, CDH2, GMPR2, NAT14, ANO3, VPS41, C18orf32, ARHGAP6, EIF4G3, UQCRC2, NCOA4, IGFBP6, SRPRA, PRR16, ZNF286A, AK1,
SNCA, ITGA1, SRP54, RPL31, NEFL, IDNK, SLC16A4, NDUFS4, CCDC85A, RPL35A, RTL6, MOSPD2, HOXA10, MMAB, TLR3, TMEM39A, LOXL2, AGBL5, MMP24OS, HEBP1, KCTD16, SLC25A20, PLOD2, RPL37, PBX2,
NIPSNAP3A, HLA-DMB, DPP4, TCEAL4, TFPI2, DDX24, PRDX4, ABCG1, PIP5K1A, SELENBP1, TIMP3, DTWD1, RND3, SYCP2, NEGR1, UBXN8, ID2, PTPN13, STIM2, RMI2, HDIP1, BDKRB1, MEA1, SLC38A5, TGFBR3,
DSE, HTR2B, SNTB1, GRIA3, LMCD1, PODN, RDH10, PRKCI, LYNX1, NRSN2, DKK1, FBLN2, CERCAM, PBLD, PCDHGA2, ZSCAN1, CLEC14A, RPL3, SORD, ABCA6, GBGT1, UBA5, ADAMTS12, FSTL4, MARVELD1,
PLAGL1, MSLN, STAC, NDUFA1, MLLT11, LITAF, OSBPL7, CTNND1, SYTL4, PCSK1, DIRAS2, MGST3, MCOLN2, ABCA8, THRB, GJA1, IFI27L1, STAT2, GTF2I, EHBP1L1, OLFML2B, PLPP5, TNNC1, DLL4, CELF2,
NOX4, GASK1B, PCDHGA10, TMEM255B, PELI2, RIPOR2, CARMIL1, THBS3, LACTB, LDB2, SEC63, SSH2, GPC6, RPL39L, PDE7B, KCNK2, RASL11A, TMEM167A, SEZ6L2, MORF4L1, TCTA, PEX11B, TPD52, TMPRSS12, IL16,
GALNT5, RPS6KA2, PRTFDC1, PRRT2, CHSY1, KALRN, FGD4, WNT5A, FBXO41, SLC39A7, GRAMD4, HSD11B1, MYCBP2, MAPK10, ANO4, AHRR, COLEC12, ZKSCAN2, CENPQ, APOLD1, THRA, NOMO2, SLC2A14, C3orf18, CCDC144A,
SALL1, FAM228A, RWDD2A, SERF2, APBB3, CBX2, USP53, UFC1, CHEK2, RAB24, TCEAL1, MRPS21, TRPC6, ANXA10, SEMA3C, RAB3A, ANKRD33B, ID4, MMP2, LPCAT3, MAP3K1, CLIC6, TCIM, GLMN, SNN,
EXPH5, ODF2L, ABRACL, PXYLP1, ADAMTS19, TSPYL2, H3-7, EXOSC9, PRPS1L1, TNFRSF19, POSTN, PRDX5, MICA, HLA-A, HOXC5, HNRNPK, SKAP2, RECK, NDUFS5, IGF2, SERPINB1, JAK3, UROD, PPFIA4, QPRT,
PDE4C, STAT5A, DPH3, CHRM2, VEGFA, CHI3L1, TTLL3, INPPL1, SDHA, TUBA1A, RPS27, CTDSPL, FAM162A, BASP1, LYPD1, HIBADH, YTHDC2, PDE3A, TIGD2, ADAMTS2, GFUS, SEC31A, MICB, COMP, FSTL3,
SYBU, PRPH2, ITSN1, TECTB, F2RL1, ADGRL2, GRIK5, FBXO4, IGFBP5, PTPRA, SLC25A15, SNRPN, LAMC1, KCTD20, PLXDC2, FAM114A1, TPI1, NLRX1, MMP19, ZNF320, PDXDC1, ANGPTL2, ST3GAL5, KDELR2, OSR2,
LAMB1, CCDC8, HEG1, PIK3C3, KCND2, LASP1, GREM2, MTMR2, SNAI2, ENTPD4, DALRD3, SPART, ZNF580, NCSTN, GSTA4, APOBEC3C, ANO2, PHETA2, RHOU, EOGT, P3H1, MYPN, PFKFB3, KDM5B, MMP12,
FKBP9, ZNF3, EEF1AKMT3, NFE2L2, CHST15, RETSAT, MN1, AP1S1, ANXA5, NXN, ARMCX3, FGF7, AMMECR1, MGAM, STC2, TMTC1, EFEMP1, MRPL51, STK17A, CRABP2, ZNF587B, CARD6, SUMO2, DMKN, ATP5F1B,
ATOH8, CCN3, COPS6, SLC35A4, HNRNPLL, SERPINB9, TENM2, TMEM14C, MMP16, PDCL3, MECOM, CSTA, IGBP1, SEMA4D, WARS2, ALDH1A3, ADRB2, ASAH1, UBE2L6, SLC25A29, HOXA5, TOB1, COX17, MAP4K3, NCK1,
COL3A1, MRPL50, CCN4, CNN2, SH3D19, ANGPT1, RASSF4, DOK6, ARRDC4, CCL2, TSLIG3A, SGCB, CD200, KRT7, JRK, CES2, LOXL3, IGF1R, TRO, PPP4R4, ARAP3, SPIN2B, SIRPA, SRP14, VANGL2,
SIDT2, DENND2A, TENM3, PHLDB2, MCM3, PCDHGA4, ADAMTSL4, MACROH2A2, ARMCX2, EDN1, EIF3C, SIK2, B9D1, VKORC1, FGF13, TMTC2, TPRG1L, THTPA, RPL11, CYB5D2, PGK1, RNF41, ROBO2, GGCX, ADI1,
ITGA11, S100A4, ARSJ, LIMCH1, CAPZB, AKR1C3, CPXM2, PRKD1, SLFN13, CSDE1, SMIM29, SLC16A5, UAP1L1, TVP23C-CDRT4, RSPO4, IFITM2, ZEB1, NUCB2, CHGA, ADAM19, YIPF5, TMEM119, CRLF1, SQSTM1, ZDHHC4,
DPY19L3, IGFN1, NLGN4Y, L3MBTL3, SURF1, GLRX, SFXN1, GABARAPL1, WDR83OS, FGFR1, BLCAP, EXT1, COL5A1, FTH1, EYA4, ATL1, UTY, DYNC2H1, ARLN, COL8A1, ARMC9, PRR9, PTPRD, VAT1, SLC39A1,
VGLL3, SPATA13, MASP1, DSC3, CASS4, TIGD7, TSPAN31, SLC43A2, EIF4A2, E2F2, ABCA1, ECM1, PPME1, HS6ST1, TUG1, RPS27L, KSR1, P2RY1, IVD, CYLD, CA12, ZNF33A, ACOT1, RIPK3, SEC11A,
MYL6, DSEL, TRIM56, MLH3, CAPRIN1, BNIP3, NUAK2, C1orf198, INPP4B, HS3ST3B1, SFRP1, RNF214, SLC39A10, GPAT2, EIF4A3, ZNF185, HLA-B, PLEK, VSTM4, SLC39A6, COL1A2, HMGCLL1, SLC39A8, PAPPA, PI16,
RBP5, SESN3, THYN1, RNF182, CHD3, GATA2, ALDOC, ADRA2A, TP53, TCEAL6, ZFP91, GDF15, DDR1, BCCIP, ERGIC3, NPRL3, GPCPD1, GJD3, SHC4, HDAC4, RPS11, TMEM141, CD248, DAPK1, SMAD1,
UCHL1, TACR3, NFATC4, DGAT2, PAQR7, MKX, DAAM2, CPE, WARS1, TNFRSF11B, NNT, MEST, RAB27A, DTX4, KYAT3, BEST1, ATP6V1G2, SUGCT, MYL9, ZNF785, HAX1, ZMYM2, FMOD, REXO5, CDK2AP1,
WFDC1, ADHFE1, C1S, ARL14EP, BDKRB2, SELENOP, DUSP12, RPS6KA6, RPS26, ZBTB4, LRATD2, SH3YL1, MARCKSL1, FAM120B, RNF24, DOK4, RNF103-CHMP3, DMAC2L, ACCS, HEPH, NEDD4L, UNC13D, SEPTIN2, C5orf58, ANKRD29,
IFNLR1, F2RL2, CORIN, ZNF512, MAGED2, LONP1, SFXN2, AP4M1, DNAH11, F3, GPX7, RPSA, FRY, ABCF2-H2BK1, TNS4, MYH10, EEF1A1, H2AC6, PDIA3, SERPINH1, SLC35F6, CD177, SLC14A1, TPGS2, PCSK2,
TIMP2, DCTD, PLPP3, ERLN, ADA, SLC11A2, TPM1, INSL6, SHISAL1, ATP1A4, TBX5, MAP3K9, CFH, PLOD1, IBTK, KBTBD11, SPATA18, CPT1A, IRS1, CASK, TMX3, GPALPP1, IL6R, PTPRJ, TRAF4,
PTGES, KCND1, GBE1, NREP, RARA, VTA1, UBAP2L, MRI1, DCHS1, EIF5AL1, THY1, MEIS2, PTGES3L, GSTK1, NEFM, PPIB, IL13RA1, MCM7, C1orf216, FGL2, CRACR2A, CYB561, DZIP3, BICC1, BNIP3L,
CRISPLD2, PDPK1, IGF1, ZRANB1, SMIM30, GLIPR2, GSTM1, CDH11, CNN1, FTL, HOXB3, STAT3, PSD3, GBP1, ATXN7L3B, CHMP1B, WDR45, TRABD2A, DNAH5, G6PC3, DPYSL2, CTSA, GPRC5A, NEXN, EPHB6,
ZFP36L2, RPS18, IFT43, FMNL1, GLI2, STOM, ATP5IF1, PDHX, RTL8A, CC2D2A, GLYAT, LAMA1, SLC35B1, KCTD7, WDFY1, BRK1, NRG1, ABHD17C, SCML1, PDE1C, ARHGEF35, PFKM, SARM1, GLMP, ISLR,
CTSC, ACVRL1, MGMT, VCAN, CD44, ELP2, SLC17A9, PIGO, NEK6, GCNT4, GDF10, TGM2, NLGN2, PCDH18, CTSS, SETDB2, CLVS1, TRPC4, SUMF2, SMAD3, CLCN4, NID1, MSRB2, MORF4L2, SYTL3,
DHRS3, CRACD, NR4A3, RNF145, ANKZF1, PAMR1, FILIP1L, PRDX2, MITF, CYP1B1, OBSCN, SYNPO, TUBA4B, PHYHD1, PSMB8, PEAR1, SLC38A4, HDDC2, RAI14, GNS, RSU1, PDE3B, AVPI1, PBXIP1, LOX,
LY6K, ALDH1A1, EIF1AY, TCN2, RAB8B, SELENOF, GNAS, ST6GALNAC6, MLH1, TLCD2, STK36, LAPTM4A, NIPSNAP1, ZNF33B, COL11A1, PRSS35, TRIM22, MRPL40, KDR, CRPPA, FAM111B, PPIC, DDX3Y, COPG2, ARL3,
VPS52, CNPY4, MMD, CHD7, RBM4, ZNF311, TSPYL4, SLC35A5, BGN, PLEKHO2, ITPR1, TP53INP2, EML4, SLC35G2, PGRMC2, FAM229B, COL5A2, SETDB1, KCNJ2, JAZF1, H2BC12, CTSK, FMC1-LUC7L2, HAPLN1, LAMTOR1,
SLC15A4, PIP4K2C, SURF4, PAPSS2, ATP5MC1, ZNF417, TGFBI, RXFP1, ARL6IP5, TNFRSF1B, OLFM2, PUM3, HHIPL1, PGAP4, PCOLCE, GYG2, ITM2B, PDIA6, CKAP4, PDE4B, ANKEF1, CHML, OR1J4, BTG2, GPR135,
ANKRD44, ZNF525, HYI, PF4V1, PLXNB1, HSP90B1, TXNRD1, SYT12, EIF4B, NID2, ANXA8L1, NBPF3, MAGEH1, DNER, CUL7, ZFAND5, SERPING1, HNRNPUL1, CD63, PSPC1, CHIT1, SMARCC1, ARPC5, C1QTNF5, SLC16A7,
SGIP1, ANKRD28, FBN2, SDR42E1, TNFSF13, PTK7, RIPK2, ZNF425, NR1H3, TENT5C, GAS7, ZNF521, RAD23B, PNMA8A, HSPB3, ADORA1, EDIL3, RBKS, RWDD2B, ATP6V1E1, GNAI1, GNG11, AGMAT, SLC50A1, ST13,
SSBP1, ARHGEF28, GCNT1, ACSF2, TMEM59L, IRF9, CYP2S1, UBFD1, TSPAN11, BCL2L2, SLC44A2, ORAI2, LGALS9, ABCC9, VIRMA, SLC38A7, RIOK3, KCTD1, CSRP1, ATG9A, NNAT, KNDC1, C11orf87, GSTO2, PBX1,
FZD4, PRL, RPS4Y1, IL7R, ARAP2, RARS2, CSGALNACT1, UBE2E1, PLEKHA6, RPL6, DACT1, CIRBP, EYA2, TPST1, HDLBP, PON2, GREM1, COPA, GK, GDF5, THSD4, GAPDH, GFRA1, COPB2, TMEM230,
PTPRC, KAZALD1, TCF21, PRKAA1, DOCK8, FRAS1, APEX1, CCNG2, STMN2, SLC16A6, MEDAG, RPL22, EVI2B, SNX17, MMUT, LRIG3, RNF167, KCNJ8, MFSD1, CPM, FRRS1, LDHB, GATA6, WIPI1, EAPP,
TRIM58, PID1, KDELR3, PRKCH, ZNF618, MT1B, PDPN, NLGN4X, DLC1, CYRIA, TSPAN12, MYOM2, EDA2R, RAB29, TP53I11, PGPEP1, OTULINL, KDM5D, AHR, B3GALT2, MAOB, OSTC, VLDLR, UNC5C, CERS6,
ARPC3, DNAJB11, RGCC, TMEM100, MBOAT2, MYLK, HDGF, HLA-DMA, CAV1, TNFAIP6, RGS2, DKK3, ASCC3, USP9Y, CACNB3, NBR1, FBXL2, MAOA, CAVIN2, NEMP2, FBXW8, SEC61G, SH3BP4, SLC16A14, CD46,
MCM6, CDCA7, PRR3, COA5, MARCKS, NOG, CXCL12, SMAP1, GYS1, BMAL1, GAREM1, HOPX, SEC13, EPM2AIP1, DAB2, VSIR, AGPAT1, BMERB1, DECR1, TBX18, NFIL3, SCPEP1, SALL2, NR4A2, C11orf71,
ACD, CDK2, FBXL20, TCAF2, LAMTOR3, KLF9, NDN, BORCS7, DNPEP, NLRP4, FIBP, POMZP3, MYL6B, DIPK1A, TBL1X, S1PR2, CEMIP, LDOC1, CITED2, H6PD, PHYKPL, PRR13, HSDL2, EFNB2, CUEDC2,
IGFBP3, MBOAT7, TMEM59, GBA1, STAT6, PODNL1, SMIM43, STAMBPL1, P4HB, RGS18, SPRY1, P4HA1, ULBP1, OR10K2, VDR, PGM1, CACNA1C, ATP5MG, SGCD, MBNL2, SAMD5, EFNB3, HPS5, NBAS, RSPO3,
ZNF415, MAGED1, IGSF10, CUL4A, ATRAID, TUB, RFX7, UGCG, MIA3, ITGB1, QPCTL, TCEAL9, SEC31B, FAXDC2, ATXN1, MAP3K12, LMO4, SSH3, OST4, CREG1, DNAAF3, ACAD11, LRRC8D, CDK4, PYCR1,
CLSTN3, ZNF660, SLC35B2, ABCC1, HIF1A, KCTD10, IRS2, HNMT, GOSR2, TCF12, MYL12A, VASH2, EMC4, ARHGEF5, SLC31A1, NHS, ZNF827, PARK7, CTNNB1, PKDCC, CD36, SULF1, ZFPM2, GALNT18, TP53BP1,
CTF1, ZNF23, TNFRSF21, AKAP6, AXDND1, PNPO, ITPRID2, ZMYM4, CACNA2D3, PSG4, FANK1, TSPAN18, WDR6, GSTT2B, EID3, SHFL, SNUPN, B2M, PJA1, SLPI, MSI2, MORN4, ZBTB2, PTGR1, PCDHGA11,
EID1, ZFP14, KITLG, TBC1D8B, ITGB8, RCAN1, FBLIM1, LSAMP, ATP8B4, MICAL1, GPRC5B, ACTC1, TMEM237, HERPUD1, ZMYM3, EPAS1, HR, ATP8B2, ARHGAP20, SERINC2, AMY2B, TMED3, G3BP2, BEX2, SSTR1,
VAMP8, BAIAP2L1, IGFBP4, ANXA1, SCARB1, CCL28, EDNRB, EFEMP2, SLC2A1, S100A6, IRAG1, RIC1, HOXA7, OLR1, TSKU, XXYLT1, CEP126, DMD, SECISBP2L, BET1L, LANCL2, SLC43A3, KANK1, COL4A4, CHMP2A,
INHBA, WASF1, CHL1, NECTIN3, PCDHB16, FERMT2, SCAF1, CAPN5

Down-regulated or lower (1658):
A4GALT AAK1 AARS2 ABCA3 ABCA7 ABCB1 ABCB8 ABHD12 ABHD15 ABHD17A ABHD2 ABHD3 ABI1 ABL1 ABL2 ABR ACER3 ACOT7 ACOT9 ACOX3 ACSL1 ACSL3 ACTR5 ADAM12 ADAM23
ADAMTS3 ADAMTSL1 ADCK5 ADCY1 ADCY8 ADD1 ADGRL4 ADISSP ADNP2 ADO ADPRS ADRM1 ADTRP AEN AFAP1 AFDN AFG2B AGAP1 AGFG1 AGRN AGTRAP AHCTF1 AHCY AHNAK AHSA1
AIDA AK1 AK5 AKAP11 AKAP7 AKR7A2 AKT1 AKT2 AKT3 ALDH9A1 ALK ALMS1 ALYREF AMIGO2 AMOTL1 ANAPC2 ANKLE2 ANKRD13A ANKRD2 ANKRD40 ANKRD44 ANKRD54 ANKRD9 ANKS6 ANO6
ANXA11 AP1M1 AP3M2 AP4E1 APBA2 APCDD1 APCDD1L API5 APPL2 ARAP1 ARF1 ARF3 ARF6 ARHGAP19 ARHGAP25 ARHGAP26 ARHGAP33 ARHGAP42 ARHGDIA ARHGDIB ARHGEF1 ARHGEF11 ARHGEF40 ARID1A ARK2N
ARL15 ARL17B ARMC1 ARMC5 ARPC1A ARPC5L ARPP19 ARRDC1 ASAP2 ASDURF ASF1B ATAD3B ATAD5 ATE1 ATF7 ATG12 ATG16L2 ATG2A ATG5 ATL2 ATP11A ATP11B ATP6V0D1 ATPAF2 AURKB
AUTS2 AXL B3GLCT B4GALNT1 B4GALT3 B4GAT1 BAIAP2 BANP BBS2 BCAP29 BCAT1 BCL2 BCL2L11 BCL2L12 BCL7A BCL7B BCL7C BCL9L BDP1 BEND6 BEND7 BHMT2 BIRC3 BIRC5 BMAL2
BNC1 BOP1 BPTF BRCA2 BRD2 BRD7 BRF1 BRI3BP BRINP3 BRIP1 BRMS1L BRPF3 BTAF1 BTBD1 BTBD10 BTBD2 BTBD6 BTBD9 BTG3 BUB1 BUB3 C17orf75 C18orf54 C1GALT1 C21orf58
C22orf23 C2CD2 C2CD4D C3orf52 C4A C6orf136 C6orf62 CABIN1 CABLES2 CACNG5 CACYBP CADPS CALCOCO2 CALM1 CALM2 CAMK2G CAMKK1 CAMSAP1 CAMTA2 CANT1 CAPN10 CAPN15 CAPN2 CAPRIN2 CASC3
CAVIN3 CBL CCDC12 CCDC149 CCDC3 CCDC47 CCDC85C CCDC86 CCDC88A CCDC92 CCM2 CCNI CCNQ CCNY CCT2 CCT4 CCT5 CCT6A CD9 CD99L2 CDAN1 CDC34 CDC42BPA CDC42BPB CDC5L
CDCA4 CDCA5 CDH13 CDH4 CDK11A CDK12 CDK16 CDK8 CDO1 CDS2 CDYL CELF1 CELSR1 CELSR2 CENPB CENPK CENPN CENPO CENPT CEP104 CEP112 CEP128 CEP131 CEP15 CEP164
CEP170B CEP290 CEP350 CEP57L1 CEP72 CEP78 CEP85 CEP89 CERK CERS6 CHD1 CHKA CHMP7 CHORDC1 CHRAC1 CHRNB3 CHST11 CHSY3 CIC CISD1 CITED4 CIZ1 CKAP2L CLASP2 CLASRP
CLCN7 CLDN12 CLDN4 CLIC4 CLK3 CLN6 CLOCK CLSTN1 CLTB CLTC CLTCL1 CLU CMC2 CMSS1 CMTM3 CMTM4 CNEP1R1 CNOT11 CNPPD1 CNRIP1 CNTN4 CNTROB COASY COBL COL13A1
COL4A6 COPS3 COQ4 CORIN CORO1C COX20 CPNE2 CPNE3 CPOX CPSF4 CPSF6 CREB3L2 CRYL1 CSE1L CSK CSMD2 CSNK1G2 CSRNP1 CTDSPL2 CTNNA2 CTPS1 CTSZ CUL2 CXXC1 CYB561D1
DAG1 DARS2 DAZAP1 DBN1 DCAF10 DCAF15 DCPS DCTN3 DCTN5 DDI2 DDIT4L DDX11 DDX39A DDX3X DDX51 DDX54 DDX59 DDX6 DDX60 DEF8 DEGS1 DEK DELE1 DEMA1 DENND3
DENND4C DENND5A DENR DEPDC1B DGAT1 DGCR2 DGCR6L DGKQ DGKZ DGUOK DHCR24 DHRS7 DHX29 DIAPH1 DIAPH2 DIAPH3 DISP1 DLG1 DLG5 DLGAP4 DMPK DMTF1 DMWD DMXL2 DNA2
DNAJA1 DNAJB1 DNAJB6 DNAJC5 DNAJC9 DNM1L DNM2 DNMT1 DNPEP DOC2B DOCK5 DOCK9 DOHH DOK5 DOP1B DPP8 DPP9 DPY19L1 DR1 DSG2 DST DTYMK DUS3L DUSP3 DUSP7
DVL1 DYNC1H1 DYNC1I1 DYNC1LI1 DYNC2I2 DYRK2 E2F7 E4F1 ECHDC3 ECPAS EDEM1 EED EEF1D EEF1E1 EEIG1 EFHD2 EFL1 EFR3B EGFLAM EGFR EGLN2 EGR1 EGR2 EHD4 EHMT1
EIF1 EIF1AX EIF2AK4 EIF4E3 EIF4G2 EIF5 ELAVL1 ELK4 ELMOD3 ELOA ELOF1 ELOVL1 ELOVL5 ELOVL6 EML1 EML5 ENC1 ENDOD1 ENO1 ENPP1 ENSA ENTPD6 EP300 EP400 EPHB1
EPHB2 EPN1 EPN2 ERAP2 ERC1 ERC2 ERCC4 ERFL ERMP1 ERO1A ERVK3-1 ESCO2 ESPL1 ESS2 ETNK1 EVA1A EVA1B EXOC2 EXOSC10 EXT2 EZR FAF1 FAM133B FAM161A FAM168B
FAM20C FAM219A FAM222B FAM89B FANCA FANCG FANCI FANCM FBRS FBXL14 FBXL6 FBXO17 FBXO3 FBXO33 FBXO45 FBXO48 FCHSD2 FEM1C FEN1 FER FERMT1 FGD1 FGF5 FHIP2B FIBCD1
FKBP4 FKBP5 FKRP FLII FLNC FLVCR1 FMNL3 FNDC4 FOCAD FOSL1 FOXC2 FOXD1 FOXE1 FOXJ2 FOXK2 FOXL1 FOXO6 FOXP1 FOXP4 FRMD5 FRYL FTSJ1 FURIN FXR2 FYRD1
FZD1 FZR1 G3BP1 GABBR1 GABBR2 GABPB1 GADD45GIP1 GAK GALK1 GALNT10 GALNT12 GALNT18 GALNT3 GALNT6 GALNT9 GAS2L1 GBA2 GCC1 GCFC2 GCLC GDE1 GGA1 GINM1 GIPC1 GIT1
GJD3 GKAP1 GLE1 GLO1 GLRB GLTP GLYR1 GMNN GNA11 GNA12 GNA13 GNB1L GNL3 GNPAT GNPNAT1 GOLGA3 GOLGA8G GOLIM4 GOLM1 GOLM2 GOT2 GPAT4 GPATCH11 GPATCH2L GPD1L
GPR137B GPS2 GRB10 GRK2 GRK6 GSK3B GSTT1 GTF2H2 GTF3A GTPBP3 GTPBP6 GTSE1 GUSB GXYLT1 H1-0 H2AX H3-3B HAGH HAPSTR1 HAT1 HAUS3 HAUS6 HCFC1 HDGFL3 HEATR3
HECTD1 HECTD4 HERC1 HEXB HGH1 HGS HGSNAT HIBCH HIP1 HIP1R HIPK2 HLA-DQA1 HMGA1 HMGA2 HMGB1 HNRNPR HOMER2 HOXB2 HOXB6 HPCAL1 HS3ST3A1 HSF1 HSP90AA1 HSPA14 HSPA1B
HSPA4L HSPA8 HSPB8 HSPD1 HSPH1 HTRA1 HUS1 IARS2 ICA1L ICE2 ICMT IDH3A IER3 IER5 IFFO1 IFRD1 IGF2BP1 IGF2BP3 IGHMBP2 IGIP IL17RC IL31RA ILF3 ILRUN INA
INCENP INF2 INPP4A INPP5A INPP5E INTS1 INTS11 INTS15 INTS8 IPO7 IQGAP1 IRAK1 IRF2BP2 IRF3 ITGA3 ITGA6 ITGB1BP1 ITGB5 ITPR2 JCAD JMJD1C JOSD2 JUN KAT2B KAT6A
KATNBL1 KBTBD8 KCNA3 KCNH8 KCNMA1 KCNQ5 KCNS3 KCTD13 KDELR2 KDM1B KDM5C KDSR KHDRBS3 KHNYN KIAA0319L KIAA0930 KIAA1549 KIAA1549L KIAA1958 KICS2 KIF13A KIF13B KIF18B KIF20B KIF21A
KIF3B KIF7 KLC3 KLF12 KLF13 KLF2 KLF6 KLHL2 KLHL25 KLHL36 KLK2 KMT2B KMT5A KNL1 KNTC1 KPNA4 KRI1 LAMB3 LARGE1 LARP6 LCE2A LCOR LEMD2 LENG8 LIMD1
LIN54 LIN9 LINS1 LLGL1 LMF1 LMNB2 LMTK2 LONRF1 LOXL1 LPCAT1 LRBA LRCH1 LRCH4 LRFN5 LRP11 LRP12 LRPAP1 LRRC15 LRRC45 LRRC58 LRRFIP1 LRWD1 LTBP3 LTN1 LTO1
LY96 LYAR LYSMD3 LZTR1 MAD1L1 MAD2L2 MAF1 MAFK MALL MALSU1 MALT1 MAML1 MAMLD1 MAN1A2 MAN2A2 MAN2C1 MANEA MAP1S MAP2K2 MAP2K3 MAP2K4 MAP2K5 MAP2K7 MAP3K11 MAP3K20
MAP3K6 MAP3K7CL MAP7D1 MAPK1 MAPK8IP1 MAPK9 MAPKBP1 MARCHF3 MARCHF4 MARK2 MARK3 MAST2 MAT2A MCM3AP MCM8 MCRIP1 MCUR1 MEAF6 MED13 MED13L MED15 MED21 MED24 MEF2A MEGF9
MEPCE METAP1 METTL27 MEX3C MFHAS1 MFN1 MFSD2B MGAT4B MGLL MIB2 MICAL2 MICAL3 MICALL1 MICOS10-NBL1 MICU2 MID1IP1 MIGA1 MIGA2 MINAR1 MLLT6 MLXIP MMP17 MMP23B MMS22L MOB1B
MOB3A MORC3 MPP3 MPRIP MPZ MRE11 MRFAP1 MRPL10 MRPS6 MRTFA MSANTD3-TMEFF1 MSH3 MSN MT2A MTCL2 MTIF2 MTMR12 MTOR MTSS1 MYEF2 MYO5A MYO9A MYO9B NAB2 NACC1
NAE1 NALCN NAP1L4 NAV2 NBEA NBEAL2 NBPF1 NBPF10 NBPF14 NBPF26 NBPF8 NCAM1 NCAPD3 NCAPG NCAPH NCAPH2 NCBP2 NCBP3 NCEH1 NCF2 NCKAP1 NCLN NCOA3 NCOA5 NCS1
NDEL1 NDFIP1 NDUFV1 NDUFV3 NECTIN1 NEIL3 NEK1 NEK4 NELFB NETO2 NF1 NFAT5 NHSL3 NIBAN1 NIBAN2 NIN NIPSNAP2 NKX3-1 NOC4L NOP9 NOTCH2 NPAS2 NPDC1 NPEPL1 NPHP4
NPIPB3 NPLOC4 NPM3 NR3C1 NRGN NRIP3 NSD2 NSMAF NT5DC3 NT5E NTAQ1 NUP153 NUP155 NUP188 NUP205 NUP43 NUP50 NUP54 NUP98 NUTF2 NXPE3 OFD1 OGA OGT OLA1
OLFML2A OPN3 OR4E1 ORAI1 ORC6 OSBP2 OSBPL6 OSTF1 OTUD6B OTUD7B OTULIN P3H2 P4HA2 PABPC4 PAG1 PAK4 PALM2AKAP2 PANK3 PAPSS1 PARD3 PARP4 PARPBP PAX6 PAX9 PAXX
PBX3 PCBD1 PCBP2 PCBP3 PCDHGC5 PCGF6 PCNX1 PCNX2 PCNX3 PDCD6IP PDE12 PDE6D PDGFC PDLIM3 PDPK1 PDSS2 PDXK PDZD2 PDZD8 PEA15 PELI1 PELP1 PET117 PGAP2 PGBD1
PGM2 PHC2 PHF20L1 PHGDH PHKA1 PHLPP2 PHRF1 PI4K2B PI4KA PIAS4 PICALM PIEZO1 PIGX PIK3CB PIM3 PINK1 PITPNM3 PITRM1 PKIA PKN1 PKNOX1 PKP4 PLA2G12A PLA2G15 PLCB3
PLCB4 PLCXD2 PLEC PLEKHJ1 PLEKHM2 PLK4 PLS3 PLXNA4 PMAIP1 PNO1 POC1A POC1B POC5 POFUT1 POLD2 POLE3 POLGARF POLK POLR1E POLR2A POLR2E POLR2H POLR3E POLRMT POM121
POM121C POMC POMGNT2 POMT2 POP7 POU2F1 PPA1 PPAN-P2RY11 PPFIBP1 PPID PPIH PPM1F PPM1L PPP1CA PPP1CC PPP1R12C PPP1R13B PPP1R14C PPP1R37 PPP1R9B PPP2R3A PPP2R3B PPP2R5A PPP2R5E PPP4R3A
PPP5C PPP6R1 PPP6R3 PPTC7 PRKAA2 PRKAR2A PRKCA PRKCG PRKCSH PRKD3 PRMT3 PRNP PROC PRPF31 PRPF38B PRR11 PRR14 PRRC2A PRSS3 PRSS58 PSMA1 PSMC4 PSMC6 PSMD1 PSMD11
PSMD12 PSMD14 PSMD2 PSMD3 PSMD6 PSME1 PSME4 PSMF1 PTBP1 PTDSS2 PTGER2 PTGES3 PTGFR PTK2 PTPN1 PTPN21 PTPN23 PTPN3 PTPN4 PTPRA PTPRG PTPRU PTTG1IP PUDP PUF60
PUS7L PWWP2A PXDN PYGB PYGO2 QDPR QSER1 QSOX2 QTRT1 R3HDM1 R3HDM4 RAB10 RAB11FIP3 RAB12 RAB15 RAB21 RAB35 RAB38 RAB3IP RAB40C RAB8A RABEP1 RABGAP1L RABGEF1 RABGGTB
RABIF RABL6 RAD23A RAD54B RAD54L RALB RALGAPA1 RALGAPB RALGPS1 RALY RANBP10 RANBP17 RANBP2 RANBP3 RANGAP1 RAP1A RAP1GAP2 RAP2B RAPGEF1 RAPGEF3 RAPGEF6 RASIP1 RB1 RBCK1 RBM10
RBM14-RBM4 RBM15 RBM23 RBM33 RBM42 RBP7 RCBTB1 RCC1 RECQL RECQL4 REEP1 REEP3 REEP4 REEP5 RELA RELB RELT REPS1 RET RETREG2 REXO4 RFC5 RFLNB RFX8 RGS10
RGS12 RGS17 RGS20 RHOB RHOBTB2 RHOC RICTOR RIPK1 RIPK2 RLIG1 RMC1 RNF135 RNF149 RNF19B RNF26 RNF40 RNF6 RNGTT RNPEPL1 RNPS1 ROBO4 RPF1 RPL22L1 RPL9 RPLP0
RPS6KA3 RPUSD3 RPUSD4 RRAS RRM2 RRP1B RRP36 RRP8 RSAD1 RSPRY1 RSRC1 RTEL1 RTN3 RTN4 RTTN RUBCN RUFY1 RUFY2 RUNX1 RWDD1 S100A10 SACS SAE1 SAMD4A SAMD4B
SAMD8 SAMHD1 SAP130 SAP25 SART1 SBF1 SCAMP2 SCAMP5 SCARA3 SCARB2 SCCPDH SCN1B SCRIB SCRN1 SCYL2 SEC14L3 SELENON SELENOO SELPLG SEMA3F SEMA4F SEMA5A SEMA7A SENP2 SEPTIN6
SEPTIN9 SERTAD1 SERTAD4 SETD1A SETD1B SETD3 SF3A1 SF3A2 SF3B2 SFMBT2 SFR1 SFSWAP SFT2D2 SGMS2 SGO1 SH3BP5L SH3GL1 SH3GLB2 SH3RF1 SH3RF2 SH3TC1 SHARPIN SHKBP1 SHPK SIPA1L3
SIRT2 SIRT7 SIVA1 SKA1 SKA3 SKI SLC1A3 SLC20A2 SLC22A17 SLC25A19 SLC25A21 SLC25A39 SLC25A44 SLC25A5 SLC25A51 SLC27A4 SLC30A4 SLC35E4 SLC38A10 SLC39A13 SLC41A2 SLC5A3 SLC6A17 SLC6A4 SLC6A6
SLC7A2 SLC7A6OS SLC9D1 SLCO3A1 SLCO4A1 SLF1 SLF2 SLK SLTM SLX4 SMAD7 SMAP2 SMARCD1 SMC1A SMC6 SMCHD1 SMG1 SMG9 SMIM14 SMIM19 SMIM29 SMN2 SMPD4 SMTN SNAP47
SNAPC2 SNAPIN SNCAIP SNED1 SNPH SNRNP70 SNRPB SNX25 SNX6 SOAT1 SOBP SOCS4 SOD1 SORL1 SOS1 SOX11 SPAG1 SPAG9 SPATS2L SPCS3 SPDL1 SPECC1 SPESP1 SPG7 SPHK1
SPINDOC SPIRE1 SPOCK1 SPRYD3 SPSB2 SPTLC2 SQLE SRCAP SRD5A1 SREBF2 SRFBP1 SRMS SRPK1 SRRD SRRM2 SRSF2 SRSF4 SRSF7 SSNA1 SSR3 ST3GAL3 STARD3 STIM1 STIMATE STIP1
STK10 STK24 STK35 STK39 STK40 STMN3 STRIP2 STX1A STX5 STXBP5 SUCO SUN1 SUSD5 SUV39H1 SUZ12 SVIL SYAP1 SYNE2 SYNGAP1 SYNJ2 SYNM SYVN1 SZRD1 SZT2 TACC1
TACC2 TACC3 TADA2B TAF1D TAF4 TAF4B TAF5L TAF8 TANGO2 TAOK1 TAOK2 TAPBP TARBP1 TARS3 TAX1BP3 TBC1D1 TBC1D10B TBC1D13 TBC1D16 TBC1D24 TBC1D5 TBC1D8 TBC1D9 TBC1D9B TBCD
TBPL1 TBX3 TBXAS1 TCF19 TCF7L1 TCHP TCP1 TDRD1 TDRD3 TECR TEDC1 TENM4 TENT4A TENT4B TEP1 TEPSIN TESK1 TEX15 TEX2 TFAM TFDP1 TGFB1 TGFBRAP1 THAP11 THAP12
THNSL2 THOP1 THUMPD1 TICRR TIGD3 TJP1 TJP2 TLN2 TM7SF3 TMC7 TMED8 TMEM106C TMEM109 TMEM115 TMEM117 TMEM131 TMEM132A TMEM170A TMEM179 TMEM184B TMEM185B TMEM245 TMEM44 TMOD2 TMX4
TNFRSF11A TNFRSF12A TNIP2 TNK2 TNPO1 TNPO3 TNXB TOLLIP TOMM34 TOMM70 TOR2A TOX2 TPD52L2 TPM3 TPR TPST2 TRABD TRAF3 TRAF7 TRAK1 TRAPPC10 TRAPPC14 TRAPPC9 TRIM2 TRIM28
TRIOBP TRIP11 TRMT1L TRMT2B TRMT61B TRNAU1AP TRNP1 TRPC1 TRPM7 TRRAP TSC22D1 TSPAN17 TSPAN3 TSPAN33 TSPAN5 TSR3 TSSC4 TTC14 TTC21B TTC23 TTC4 TTC7B TTF2 TTL TTLL4
TTLL7 TUBA1B TUBA1C TUBB TUBB3 TUBB4B TUBB6 TUBG1 TUBGCP3 TUBGCP4 TUBGCP6 TUFM TUT7 TXLNG TYK2 TYRO3 UACA UAP1 UBA2 UBA6 UBALD2 UBAP2 UBASH3B UBE2D2 UBE2D3
UBE2D4 UBE2F UBE2G1 UBE2J1 UBE2S UBE3A UBE3B UBL3 UBN1 UBQLN1 UBR4 UBR7 UCHL3 UHMK1 UHRF1 ULK1 ULK2 UMPS UNC13B UNC45A UPF2 URGCP URI1 USP12 USP13
USP34 USP36 USP39 USP5 USP7 UST VAC14 VANGL1 VASH1 VAV2 VDAC3 VPS13A VPS13C VPS13D VPS26B VPS36 VPS4A VPS54 VRK1 VSIG10 WASHC2C WDCP WDFY2 WDR37 WDR5
WDR62 WFIKKN1 WIPF2 WNK1 WNK4 WNT5B WRN WRNIP1 WWC3 WWP1 WWP2 XPO4 XPO7 XPR1 XRCC2 XTBD1 YAF2 YWHAH YWHAQ YWHAZ ZBED4 ZBED5 ZBTB11 ZBTB21 ZBTB7A
ZC3H10 ZC3H14 ZC3H18 ZCCHC14 ZCCHC2 ZCCHC4 ZDHHC18 ZDHHC21 ZFP1 ZFX ZGPAT ZHX3 ZMIZ2 ZNF121 ZNF142 ZNF205 ZNF266 ZNF318 ZNF333 ZNF451 ZNF518B ZNF598 ZNF646 ZNF672 ZNF703
ZNF706 ZNF787 ZNF83 ZNRF3 ZSWIM9 ZW10 ZWILCH ZYG11B

Study: GSE226249
